# Gefitinib_SW 1271

Organism: Homo sapiens
Source: Harmonizome dataset Tahoe Therapeutics Tahoe 100M Perturbation Atlas
Set type: drug perturbation
Association: gene-drug perturbation associations by differential expression of gene following drug perturbation
Measurement: gene expression by RNA-seq

Gefitinib perturbation in SW 1271 cell line (Tahoe Therapeutics)

Increased expression (100):
- GAPDH (glyceraldehyde-3-phosphate dehydrogenase)
- IGFBP3 (insulin like growth factor binding protein 3)
- LDHA (lactate dehydrogenase A)
- HILPDA (hypoxia inducible lipid droplet associated)
- FTH1 (ferritin heavy chain 1)
- ANXA2 (annexin A2)
- PHLDB2 (pleckstrin homology like domain family B member 2)
- SDC4 (syndecan 4)
- JMJD1C (jumonji domain containing 1C)
- VIM (vimentin)
- BZW1 (basic leucine zipper and W2 domains 1)
- ANXA1 (annexin A1)
- LRRFIP1 (LRR binding FLII interacting protein 1)
- TRIO (trio Rho guanine nucleotide exchange factor)
- HSP90B1 (heat shock protein 90 beta family member 1)
- PBX3 (PBX homeobox 3)
- FLNB (filamin B)
- PTMA (prothymosin alpha)
- AKAP12 (A-kinase anchoring protein 12)
- NDRG1 (N-myc downstream regulated 1)
- MAP1B (microtubule associated protein 1B)
- IGF2 (insulin like growth factor 2)
- BICD1 (BICD cargo adaptor 1)
- IER3 (immediate early response 3)
- ANKRD11 (ankyrin repeat domain 11)
- ITGA2 (integrin subunit alpha 2)
- HOOK2 (hook microtubule tethering protein 2)
- PDGFA (platelet derived growth factor subunit A)
- PPP1R15A (protein phosphatase 1 regulatory subunit 15A)
- BASP1 (brain abundant membrane attached signal protein 1)
- SH3KBP1 (SH3 domain containing kinase binding protein 1)
- FNDC3B (fibronectin type III domain containing 3B)
- ARIH1 (ariadne RBR E3 ubiquitin protein ligase 1)
- FOS (Fos proto-oncogene, AP-1 transcription factor subunit)
- PKM (pyruvate kinase M1/2)
- INSIG1 (insulin induced gene 1)
- LMO7 (LIM domain 7)
- TM4SF1 (transmembrane 4 L six family member 1)
- ACTN1 (actinin alpha 1)
- G3BP2 (G3BP stress granule assembly factor 2)
- MT2A (metallothionein 2A)
- CCNL1 (cyclin L1)
- NR4A3 (nuclear receptor subfamily 4 group A member 3)
- MACF1 (microtubule actin crosslinking factor 1)
- CAPRIN2 (caprin family member 2)
- SKIL (SKI like proto-oncogene)
- JUN (Jun proto-oncogene, AP-1 transcription factor subunit)
- PABPC1 (poly(A) binding protein cytoplasmic 1)
- YME1L1 (YME1 like 1 ATPase)
- PDIA6 (protein disulfide isomerase family A member 6)
- B2M (beta-2-microglobulin)
- HMGA2 (high mobility group AT-hook 2)
- CD55 (CD55 molecule (Cromer blood group))
- RBPJ (recombination signal binding protein for immunoglobulin kappa J region)
- ERC2 (ELKS/RAB6-interacting/CAST family member 2)
- NAMPT (nicotinamide phosphoribosyltransferase)
- IL1RAP (interleukin 1 receptor accessory protein)
- RNF217 (ring finger protein 217)
- ADM (adrenomedullin)
- LOC102724023 (glutamine amidotransferase class 1 domain containing 3B)
- SLC38A2 (solute carrier family 38 member 2)
- MYH9 (myosin heavy chain 9)
- RNASEH2A (ribonuclease H2 subunit A)
- GFPT1 (glutamine--fructose-6-phosphate transaminase 1)
- EIF1 (eukaryotic translation initiation factor 1)
- RAI1 (retinoic acid induced 1)
- KLF6 (KLF transcription factor 6)
- SEC24A (SEC24 homolog A, COPII component)
- ATP13A3 (ATPase 13A3)
- RAI14 (retinoic acid induced 14)
- IQGAP1 (IQ motif containing GTPase activating protein 1)
- SLCO4A1 (solute carrier organic anion transporter family member 4A1)
- TBC1D8 (TBC1 domain family member 8)
- DST (dystonin)
- UBE2E1 (ubiquitin conjugating enzyme E2 E1)
- SMURF1 (SMAD specific E3 ubiquitin protein ligase 1)
- SYNCRIP (synaptotagmin binding cytoplasmic RNA interacting protein)
- EPAS1 (endothelial PAS domain protein 1)
- MSN (moesin)
- PYGL (glycogen phosphorylase L)
- STAT3 (signal transducer and activator of transcription 3)
- GNPDA1 (glucosamine-6-phosphate deaminase 1)
- CAVIN1 (caveolae associated protein 1)
- GOLGA2 (golgin A2)
- FNDC3A (fibronectin type III domain containing 3A)
- CSNK1A1 (casein kinase 1 alpha 1)
- UTRN (utrophin)
- TSC22D1 (TSC22 domain family member 1)
- SEMA3C (semaphorin 3C)
- ARF4 (ARF GTPase 4)
- THSD4 (thrombospondin type 1 domain containing 4)
- SASH1 (SAM and SH3 domain containing 1)
- TXNIP (thioredoxin interacting protein)
- KPNB1 (karyopherin subunit beta 1)
- FUBP1 (far upstream element binding protein 1)
- HNRNPU (heterogeneous nuclear ribonucleoprotein U)
- PEAK1 (pseudopodium enriched atypical kinase 1)
- CXCL8 (C-X-C motif chemokine ligand 8)
- MORF4L1 (mortality factor 4 like 1)
- CWC15 (CWC15 spliceosome associated protein)

Decreased expression (100):
- SMYD3 (SET and MYND domain containing 3)
- AHNAK (AHNAK nucleoprotein)
- HSP90AA1 (heat shock protein 90 alpha family class A member 1)
- NAP1L1 (nucleosome assembly protein 1 like 1)
- TAS2R14 (taste 2 receptor member 14)
- CRIM1 (cysteine rich transmembrane BMP regulator 1)
- ZNF292 (zinc finger protein 292)
- GOLGA4 (golgin A4)
- CBFA2T2 (CBFA2/RUNX1 partner transcriptional co-repressor 2)
- NIPBL (NIPBL cohesin loading factor)
- RPL23 (ribosomal protein L23)
- DIAPH3 (diaphanous related formin 3)
- FNIP1 (folliculin interacting protein 1)
- OSMR (oncostatin M receptor)
- ANKRD28 (ankyrin repeat domain 28)
- TAF1D (TATA-box binding protein associated factor, RNA polymerase I subunit D)
- IMMP2L (inner mitochondrial membrane peptidase subunit 2)
- LOC112694756 (uncharaterized LOC112694756)
- VPS13C (vacuolar protein sorting 13 homolog C)
- DYNC1H1 (dynein cytoplasmic 1 heavy chain 1)
- SMC4 (structural maintenance of chromosomes 4)
- MBD5 (methyl-CpG binding domain protein 5)
- AP3B1 (adaptor related protein complex 3 subunit beta 1)
- NUCKS1 (nuclear casein kinase and cyclin dependent kinase substrate 1)
- ZC3H6 (zinc finger CCCH-type containing 6)
- SNX14 (sorting nexin 14)
- BIRC3 (baculoviral IAP repeat containing 3)
- RB1CC1 (RB1 inducible coiled-coil 1)
- HNRNPA2B1 (heterogeneous nuclear ribonucleoprotein A2/B1)
- DENND4A (DENN domain containing 4A)
- RORA (RAR related orphan receptor A)
- STAT1 (signal transducer and activator of transcription 1)
- RRBP1 (ribosome binding protein 1)
- PPP6R3 (protein phosphatase 6 regulatory subunit 3)
- AVL9 (AVL9 cell migration associated)
- ANKRD12 (ankyrin repeat domain 12)
- ZBTB20 (zinc finger and BTB domain containing 20)
- CENPF (centromere protein F)
- TAF15 (TATA-box binding protein associated factor 15)
- RPLP1 (ribosomal protein lateral stalk subunit P1)
- TENT2 (terminal nucleotidyltransferase 2)
- ZFAND6 (zinc finger AN1-type containing 6)
- FBXL7 (F-box and leucine rich repeat protein 7)
- ATF7IP (activating transcription factor 7 interacting protein)
- PDCD6IP (programmed cell death 6 interacting protein)
- PPP2R5C (protein phosphatase 2 regulatory subunit B'gamma)
- CENPP (centromere protein P)
- GBE1 (1,4-alpha-glucan branching enzyme 1)
- PCCA (propionyl-CoA carboxylase subunit alpha)
- ARB2A (ARB2 cotranscriptional regulator A)
- CPNE1 (copine 1)
- WDPCP (WD repeat containing planar cell polarity effector)
- ARHGAP26 (Rho GTPase activating protein 26)
- RBM39 (RNA binding motif protein 39)
- PREPL (prolyl endopeptidase like)
- ARID4B (AT-rich interaction domain 4B)
- PHF20 (PHD finger protein 20)
- XRN2 (5'-3' exoribonuclease 2)
- RABGAP1 (RAB GTPase activating protein 1)
- TBC1D5 (TBC1 domain family member 5)
- USP22 (ubiquitin specific peptidase 22)
- DYNC2H1 (dynein cytoplasmic 2 heavy chain 1)
- MRE11 (MRE11 double strand break repair nuclease)
- UBR4 (ubiquitin protein ligase E3 component n-recognin 4)
- TNPO1 (transportin 1)
- IPO7 (importin 7)
- CDK8 (cyclin dependent kinase 8)
- MAP4K3 (mitogen-activated protein kinase kinase kinase kinase 3)
- DENND5A (DENN domain containing 5A)
- RPL37 (ribosomal protein L37)
- ZFAND3 (zinc finger AN1-type containing 3)
- FBXL20 (F-box and leucine rich repeat protein 20)
- DLG1 (discs large MAGUK scaffold protein 1)
- PRELID2 (PRELI domain containing 2)
- GPHN (gephyrin)
- DCBLD2 (discoidin, CUB and LCCL domain containing 2)
- WDR45B (WD repeat domain 45B)
- PUM2 (pumilio RNA binding family member 2)
- TMCC1 (transmembrane and coiled-coil domain family 1)
- AKAP9 (A-kinase anchoring protein 9)
- ZNF91 (zinc finger protein 91)
- ZC3H12B (zinc finger CCCH-type containing 12B)
- TUT4 (terminal uridylyl transferase 4)
- GCC2 (GRIP and coiled-coil domain containing 2)
- UACA (uveal autoantigen with coiled-coil domains and ankyrin repeats)
- RPL27A (ribosomal protein L27a)
- PPP2CA (protein phosphatase 2 catalytic subunit alpha)
- METAP2 (methionyl aminopeptidase 2)
- RBM25 (RNA binding motif protein 25)
- CLTC (clathrin heavy chain)
- RARS1 (arginyl-tRNA synthetase 1)
- SLC38A9 (solute carrier family 38 member 9)
- KANSL1 (KAT8 regulatory NSL complex subunit 1)
- ZNF721 (zinc finger protein 721)
- MYO9A (myosin IXA)
- SSH2 (slingshot protein phosphatase 2)
- VDAC1 (voltage dependent anion channel 1)
- RPLP2 (ribosomal protein lateral stalk subunit P2)
- HSPA5 (heat shock protein family A (Hsp70) member 5)
- NCAPD2 (non-SMC condensin I complex subunit D2)
